Organism: Homo sapiens
Source: Harmonizome dataset LINCS L1000 CMAP CRISPR Knockout Consensus Signatures
Set type: gene perturbation
Association: gene-gene associations by differential expression of gene A following perturbation of gene B
Measurement: gene expression by L1000 assay

Increased expression (250):
SNAP25, CXCL14, E2F2, DCLK1, ZIC1, FCGBP, GRIA2, CASP10, PAK1, CLTB, CARMIL1, STMN2, KRT14, GNAS, ASS1, OLFM1, CHGB, NTRK2, PUF60, NFKBIE, NEFM, PTPRZ1, DUOX2, GAP43, CXCL5,
PCSK1, NELL2, TUBB2A, IKBKE, KRT17, NTS, NPTX2, RCAN1, LGALS13, OSBPL10, GAL, TAC1, PDZK1IP1, AMMECR1, SLC2A5, ASNS, TUBB2B, CXADR, RTN2, KCNJ16, GPM6A, TNC, APOBEC3B, L1CAM, FABP7,
SGCG, CEMIP, SLC26A3, VSNL1, EGR1, LSM5, RPS4Y1, HEY1, TENT5A, SLC7A1, CXCL8, KBTBD11, BAMBI, SHC1, EDN3, MAP7, PEG10, SPATA20, IER5, PLP1, MMP3, PIGR, HSPA8, TFF1, ZC3H12A,
LGALS4, PGLS, SPINK4, DDX11, PADI2, PITX3, RPL36, MEN1, ABCG2, LRP4, SV2B, CRYAB, NES, SYT1, SH3GL2, ELL2, FRS2, HDAC9, SST, IFRD2, DNMT3B, BCL11A, SERPINI1, DNAJC6, TGFBI,
CNR1, PLK1, IRX5, MUC2, CHGA, AGTR1, GPRC5B, ADM, CLNS1A, EDNRB, OLFM4, TRIP6, MEP1A, HLA-B, TRAF3IP2, RET, RAP1GAP2, GPA33, KRT20, AQP3, UROD, CRABP1, BBOX1, OLFML2A, BMP7,
PRUNE2, BRINP1, STC1, PPP1R15A, POU2AF1, RELB, BOP1, H3-3B, CXCL1, RIMS3, PSMB8, PMP2, CEBPG, JAG1, LOX, PDLIM4, TG, SLC25A13, GRAMD2B, MYT1L, AGT, NARS2, PRTN3, SCAND1, DNAJC12,
SCN3B, MEF2C, MAP1B, CUTA, CLASRP, VPS51, GRIA1, NCDN, PHACTR1, CDC20, MAB21L2, MAGI2, RRAGC, CSNK1G3, SLC25A46, NMNAT2, TCTA, CA11, MAB21L1, IMPDH2, F12, PRR7, DDR2, PI3, ZNF140,
DDIT3, ZG16, SI, CXCL12, ISG20, KCNJ3, NAV2, FGF1, TUBA4A, FABP1, IL6R, CSGALNACT1, GNA13, DUSP2, CDHR1, OXA1L, LY75, DLX5, RSRC2, GARS1, TRIM36, CASP2, ZFP36L2, MIA, REG3A,
SUPV3L1, HSP90AB1, GFAP, SELENOP, JMJD6, POLR1D, IL27RA, NSG2, DSC1, OCRL, MKNK2, FBXW7, PGF, TNFSF11, ABCB1, NRN1, JCHAIN, MAP2K6, MET, DSG1, GSK3B, IFITM1, ZBTB18, FGF13, VIM,
ERLIN2, SEPTIN9, UGT2B17, CCDC88C, IKZF5, PDCD4, MOAP1, APLP1, MT1X, ENOPH1, PPA1, SLC25A6, VOPP1, ERP29, CAST, ATP5IF1, DEPTOR, FST, PLEKHB1, HSD17B2, CLCN4, CD44, SNAP91, ARMCX2, QDPR

Decreased expression (249):
MGP, HOPX, CYP4B1, WT1, TSPYL5, ADIRF, SFRP4, C7, SPARCL1, LYZ, KRT19, MEIS1, IGF1, CD9, TACSTD2, TGM2, CST3, ALDH1A1, CCL19, ALDH2, TYROBP, GZMB, AGR2, DCN, ADI1,
RGCC, DPT, HPGD, TNS1, LTBP1, CCL5, PEG3, RNF130, CEACAM6, EGFL6, RARRES2, EPHX1, SLC27A3, NPIPB3, MMP2, GINS1, SFTPC, TSPAN13, CLU, ISLR, RNASE1, RGS1, CILP, SLC24A3, SFTPD,
FXYD6, SAMSN1, CYB5A, C1QA, GZMA, FGG, PDGFRL, STEAP1, ALDH1A2, GATA2, SERPINA1, S100P, FCER1G, PGC, CCL4, MFAP4, CRISP3, FN1, MS4A6A, C5AR1, DHRS2, VWF, MEIS2, TCF21, BGN,
CXCL9, PTGIS, PTGER3, CRIP2, CD14, ZNF185, PRKAR2B, GUSBP3, CES1, ZW10, TPSAB1, MPZL2, ACSL1, RHOB, GMPR, PMM2, MECOM, CSAD, MYO5C, VCAM1, CTSH, EXPH5, CD93, CLEC7A, LEF1,
NFATC3, PCNA, PRF1, AHR, STK10, CHP1, MN1, CXCL10, PDGFC, KRT18, HLA-DPA1, MECP2, VPS72, PHLDA1, NR2F1, NINL, HYOU1, IGFBP2, MMP9, TBC1D8, MS4A4A, RACGAP1, ANXA3, APMAP, LTF,
CSF2RB, CCL2, NELL1, TMEM230, KMO, THBS4, WIPF1, MOXD1, SLIT2, ZFP36L1, CD163, CISH, CDH5, IL1R1, PALMD, KANK2, HSD11B1, MELK, ALDH1A3, UCHL1, SPART, SERINC5, KRT7, SLC31A2, FABP4,
SCNN1A, FGL1, H1-0, GOLM1, SNX5, NKG7, AEBP1, IQGAP2, TRIM13, ADH1B, FBLN5, C1QB, ALDH3A1, PTGER4, FMOD, SCD, GSTA4, MARCO, FTH1, ALDH3A2, SYNE1, MYBL1, HMGB3, DAPK1, KRT8,
PCDH17, G0S2, ESPL1, PSMF1, IL7R, MLPH, NOTCH2, IKZF1, GLUL, OGN, ZNF264, FBLN1, CD52, CCR1, NTAN1, SLC39A8, TMX4, SOD2, LAMP5, NAGK, PDZD2, ARID4A, BCL2L1, GPR171, DEFA4,
RRM2, HOXA5, NFATC4, GULP1, CTNND1, GPR65, NR4A1, SEC23B, HMGCS2, ZBTB20, ITGB2, ALOX5, AQP9, PPP1R7, QKI, PACSIN3, BLNK, PLEKHO1, NPM3, CRNN, CLEC11A, LRP1, PDE8A, DHRS3, GAS7,
AOC3, ZFPM2, AKR1C2, ABHD2, IGFBP5, TMED5, PAPSS2, IL1RN, DYNLL1, COL6A3, RRBP1, PDXDC1, EMP1, PAFAH1B1, DPYSL2, SYNPO, CADPS2, HOXB2, IFI30, ZSCAN18, ABCC4, FBN1, SH3BGRL, IL2RB

Set: HSD17B7
hydroxysteroid (17-beta) dehydrogenase 7. HSD17B7 encodes an enzyme that functions both as a 17-beta-hydroxysteroid dehydrogenase (EC 1.1.1.62) in the biosynthesis of sex steroids and as a 3-ketosteroid reductase (EC 1.1.1.270) in the biosynthesis of cholesterol (Marijanovic et al., 2003 [PubMed 12829805]).[supplied by OMIM, May 2010] (NCBI Entrez Gene Database, 51478)
Link: https://ncbi.nlm.nih.gov/gene/51478
